# Hur-Dependent Brown Adipose Tissue GSE154820 1

Organism: Mus musculus
Source: Enrichr library RNAseq Automatic GEO Signatures Mouse
Set type: genes differentially expressed between conditions of a GEO RNA-seq study

Up-regulated or higher (250):
Aatk, Abcc10, Acad10, Acot12, Acot8, Acrbp, Acsm3, Adam11, Aldh3b2, Als2cl, Amn, Apod, Arhgap4, Arhgef18, Arhgef19, Arl9, Armc6, Atf5, AW011738, Baiap3, BC034090, Bik, Brd8dc, C730034F03Rik, Ca4,
Cactin, Cad, Caln1, Camk2n1, Camsap3, Card10, Cbx7, Ccm2l, Cd63, Cdh24, Cfap100, Chuk, Cimap1b, Clk2, Cog8, Cox6b2, Cpne5, Crip2, Crocc, Ctcfl, Ctxn1, Cyp2d22, Cyp2f2, Dcst1, Ddx55,
Dennd3, Dgkz, Dhrs11, Dhx40, Dnajb13, Dnph1, Gpt, Dqx1, Dtx3, Dusp4, Dynlt1b, E030018B13Rik, E2f4, Elavl3, Epor, Eva1b, Fam110d, Fam131c, Fam171a2, Fam193b, Fbxl12, Fbxl16, Fbxl6, Fbxo44, Fgf11,
Fhdc1, Fhod1, Fibp, Flt3l, Fmo4, Fndc5, Gadd45gip1, Glis2, Glod5, Gm10263, Gm10268, Gm13199, Gm13474, Gm14226, Gm15280, Gm15953, Gm20605, Gm3336, Gm38356, GM42688, Gm6293, Gm9003, Gm9670, Gmip, Gnmt,
Golm1, Gpaa1, Gpr4, Gpsm1, Grwd1, Gstt2, Gtf2h4, Gtpbp6, H2ac6, H4c8, Hdac7, Hddc3, Hip1r, Hmgcs2, Hps1, Hrk, Hsd17b14, Hsf1, Hspb1, Iffo1, Ifi27l2a, Ighm, Igsf8, Inf2, Isyna1,
Kcnh2, Kdm8, Klhl36, Krtcap3, Lag3, Lamc3, Liph, Lrfn3, Lrmda, Mapk13, Mapk8ip2, Marveld2, Mbd6, Mif4gd, Miip, Mllt1, Mogs, Morn4, Mri1, Nap1l5, Nrf1, Nfkbid, Ngrn, Nob1, Npdc1,
Npr1, Nrn1, Nup37, Pak6, Pbld2, Pdgfb, Pear1, Peds1, Pex14, Pex6, Pitx3, Pla2g4b, Plekhn1, Plxna1, Plxnb1, Ppan, Ppp1r1b, Ppp1r37, Preb, Psg23, Ptk2b, Ptprf, Pttg1, Raet1e, Rap1gap2,
Rara, Recql5, Rgl2, Rgl3, Rhbdl1, Ring1, RP23-179K7.3, RP24-560O24.2, Sack1a, Safb2, Sec61a2, Sema4g, Serinc2, Serpina3k, Sfn, Sh2b2, Sh3gl1, Sh3tc2, Sipa1, Slc16a11, Slc22a5, Slc29a1, Slc2a4rg-ps, Slc2a8, Slc35b2,
Slc36a1, Slc52a2, Slco4a1, Slit1, Smim24, Snx11, Sox18, Spaca7b, Spx, Ssu2, Stap2, Stil, Stk38, Sugct, Sytl1, Tacr2, Tada2a, Taf6l, Tbx5, Tcirg1, Tdg, Tert, Tesc, Tgfbr3l, Tinagl1,
Tjp3, Tm6sf1, Tm7sf3, Tmem265, Tmem278, TMEM28, Tmem35a, Tpra1, Traf4, Trpm4, Trpv1, Tstd1, Ttc22, Ubac2, Unc45a, Unc93b1, Uqcc6, Ushbp1, Vsig2, Wdr5, Wnk4, Xrcc3, Zfp513, Zglp1, Zup1

Down-regulated or lower (250):
Tmem260, BC067074, Cyb5r3, Mal2, Pdxdc1, Gm14434, Vps41, Ppp3ca, Cyp4v3, Mfge8, Gm10780, Lrtm1, Trim43c, Lox, Enox1, Nap1l1, 2510009E07Rik, Plce1, Gm12663, Cfl2, Gm5931, Uxs1, Nipsnap3b, Ccng1, Ptprd,
Mrps6, Stk39, Focad, Antxr2, Fam236d, Mxi1, Cage1, Hmgn5, Ncan, Csgalnact2, Ubr3, Ide, Mbnl2, Rrbp1, Tdrp, Enpp2, Arxes2, Ptp4a1, Trp53inp1, Sync, Wwox, Ccdc122, Apobec1, Rpl5, Syne1,
Cp, Dlst, Ddx59, Cep63, Arhgap42, Ccser1, Parva, Tmem50b, Enpp5, Gpr155, Rbp7, Cped1, Pbx1, Crppa, Kif1b, Smarcc1, Catsperd, Mcur1, Sh3bgrl, Ank2, Abcd2, S100b, Hspd1-ps4, Amot, Prelp,
D3Ertd751e, Zdhhc2, Pcmtd1, Cela1, Copb2, Msi2, Rad51d, Zfp993, Atg10, Kcns3, Cd24a, Cyb5b, Ropn1l, Dars2, Gfra4, Svip, Stx17, Mest, Rsrc1, Glod4, Lctl, Myl1, Twsg1, Sec23a, Rhoq,
Ctdspl, Efcab9, Pter, Hspa2, Abca5, Snx7, Got1l1, Arfgap3, Sms, Adh1, Gba1, Fer, Myoc, Sh3bgrl2, Styx-ps, Nt5c2, Phka1, Erbb4, Exd1, Bpnt2, Cpq, Tinag, Fsd2, Ccdc91, Rnf170,
Hprt1, Cep15, Satb1, Ociad2, Atp10a, Npr3, Iftap, Prnp, Bche, Klhdc1, Slc41a2, Ugp2, Mtus2, Kat2b, Mzt1, Memo1, Abra, Casp3, Itgbl1, Slc39a11, Ust, Tenm2, Ccdc50, Pals1, Ccdc3,
Arsb, Rps6kb1, Ino80c, Cystm1, Igf2bp2, Cast, Rpap2, Gm6685, Slc41a3, Dcun1d1, Rnf13, Mfap3l, Mmd, Aoc3, Nrdc, Ldah, Pop4, Tep1, Cacnb4, Pitrm1, Slc16a7, Ppig, Spdl1, Smc6, Lyrm7,
Mipep, Gpt2, Aox1, Phkb, Gng2, Ralgps2, Echdc1, Cfap126, DUSP13, Epdr1, Vegfd, Nol3, Anxa7, Fam149a, Pdcd4, Pdgfc, Fam177a, Mturn, Gsr, Pitpnb, Timd4, Vps8, Cdnf, Tpd52, Cavin4,
Pir, Isoc1, Usp15, Fhit, Dynlt3, Maoa, Galnt1, Tlr4, Scd1, Zfp992, Mocos, Gldn, Vkorc1l1, Htatip2, Cab39l, Esyt2, Txlnb, Rps6kl1, Pbx3, Pls3, Cfap300, Myo5a, Slc25a23, Dhdh, Exoc4,
Kcnj15, Cav2, Kdsr, Pals2, Mettl27, Fam120b, Olig1, Pik3c3, Syncrip, Ripk4, Stau2, Glb1l2, Ptgr2, Cenpk, Rfk, Tnpo2, Dstn, Kbtbd12, Nln, Cdkl2, Ablim2, Dtl, Cdh9, Msn, Dmac2l

Study: GSE154820
